Genes Up-Regulated In Striatal Cholinergic Interneurons Of HdhQ111 Vs HdhQ20 PMID32681824
Homo sapiens, Enrichr library HDSigDB Human 2021

Study: PMID:32681824
Set type: gene signatures collected for Huntington's disease research
Resource: https://www.hdinhd.org/

Genes (487):
RAB11B, PRPS1, PDZD11, DTD1, AAAS, DDX39B, RPL18A, MYL12A, GTF2A2, EDF1, LAMTOR1, RPL6, NDUFB10, SCAMP3, RAN, UQCRC1, MRFAP1L1, PSMB6, SDCBP, DNAJA3, MYL12B, CDK4, NDUFS8, HIGD2B, UBE2Q2,
PSMD3, AK1, RANBP1, MED28, PSMB5, PTMS, SGTA, SIRT2, TLE5, CIBAR1, LRRC27, ZNHIT1, RAB6D, SRA1, RAB6C, SDR39U1, TRAPPC3, VAPA, ESD, AGGF1, GOT1, MDM2, KIFBP, PEA15, UBE2B,
TMEM234, FBXO44, VPS29, COX6A1, MOK, CLTB, MCRIP1, PSMA6, SDHAF4, SELENOM, ACTR1B, CAPNS2, TFE3, COPS7A, EMC4, PTCD2, GNB1, METTL22, COX6B1, BRMS1L, UBE2M, RAB3A, MRFAP1, DMWD, GAPDH,
PSMD8, RTL8B, PIM2, ARL2BP, MAP1LC3B, NDUFA10, SNAPIN, EIF5A, STK25, MRPL37, TMEM167B, PRKACA, DUS3L, ARL8A, PPP2R5B, BLOC1S6, PACRG, MEIS3P2, ROMO1, CALM3, PNO1, ARF1, ZNF878, ARHGAP44, RAB7A,
RAB5C, PHKG2, EIF4H, ALKBH6, ELOB, PSMB2, CAPNS1, RBM3, YWHAE, BRCC3, IFT27, CMAS, G6PD, MRPL40, RAB6A, BTBD2, ARHGDIA, VAMP2, RPL7A, SNAPC2, ATP6V0D1, GNG10, LSM12, DDA1, CALM2,
SMIM8, MRPL34, PMM1, MRPL4, MLLT11, PDK2, MRPL17, PTPA, HDAC11, FEZ1, AVPI1, MEIS3P1, TPT1, SFXN3, EID1, RBBP9, PTOV1, REXO2, TXNDC17, HNRNPAB, RPL36AL, NDRG3, GUK1, WSB2, CFAP36,
FHL1, LAMTOR5, STX12, PACS1, CTBP1, PRKAR1B, CRIPT, BPNT1, FKBP8, VAPB, GSK3A, HABP4, YPEL3, TXN2, CFDP1, MAP2K1, SNRPN, DCTN2, PTGES3, RAB2A, CUTA, MAP1LC3B2, EML2, NDUFB8, THRA,
ARFIP2, FDX2, WIPI2, EIF3G, DTX3, TPPP3, LDHA, GOLPH3, PPDPF, PKM, GSTM3, FKBP3, ATXN7L3B, MAP7D1, PDHB, SH3BGRL3, CXXC1, TTC7B, SELENOW, GNA11, GATAD1, LBH, ELMO1, HMGA1, NISCH,
MAPK3, DYNLRB1, GET3, RRP1, UBL4A, PCNA, CDK16, VPS4A, MAP1A, DNPEP, PGBD5, CNOT7, LZTR1, PSMD2, PUF60, RAB1C, PSME1, IDH3G, POLDIP2, SUMO1, RAB8A, CNIH2, BBLN, RPPH1, GNB2,
CFL1, SLC25A19, GNG3, VPS41, TPGS1, RNF181, NAA60, HSPBP1, SCAND1, CWC15, KLHDC3, OPA3, SOD1, CAPZB, COPZ1, EIF3I, RNF220, ISCU, BTBD6, RTL8C, TSC22D1, BNIP3L, EIF5AL1, ATF4, COX5A,
COX8A, SNAP47, DCTN5, ISCA1, CBX7, UBE2R2, RNF208, RPL4, RIT2, SH3BP1, EIF2B2, RAB1B, BANF1, ACD, MFN2, SARS1, PAIP2, ZNF414, NRBP1, ATP5F1B, MEIS3, SIRT3, CYB5A, AAMP, TMEM126A,
RWDD1, TMSB10, PNKD, NDUFA11, TPM1, CYC1, MED25, SYAP1, SNU13, HSCB, PRCC, WDR45, MTFR1L, IVD, MRPL30, RNF187, EIF4A1, COPS6, NICN1, ECSIT, RAB36, SERP2, NCAPH2, MTCH1, GABARAPL1,
AP3S2, RPL36A, LYNX1-SLURP2, DUSP28, CACNB3, NT5M, FKBP1C, MORN4, KIAA1191, RAB6B, POLR2F, CCNDBP1, NUDT3, TMEM183BP, ATP5PO, TIMM8B, YWHAG, PAIP2B, PITPNA, NABP2, PFN1, VDAC1, RAB12, KXD1, AURKAIP1,
GABARAPL3, SNX12, PRDX2, NTAN1, TPRG1L, TMEM183A, EPN1, CEND1, SLC25A11, OAZ1, UBE2D2, BEX3, TCF25, PITHD1, RNF126, RAB5B, RABL6, TOM1L2, SLC30A9, GPX1, MAP4, PRELID1, DCAF8, HSD17B10, ARL6IP4,
YARS1, RUNDC3A, ALDOA, ATP6V1C1, DYNC2I2, DSTN, TRAPPC1, SRM, SULT4A1, KCNAB2, CDC16, SLC25A4, MED9, IDH3A, ARHGEF4, DFFA, NBDY, RNF10, AIP, MRPS21, POMP, PNCK, PIP4P2, UBL7, EIF4G2,
PCYT2, SNRNP40, MOSPD3, UQCR10, CFAP410, ASB8, COA6, ARPC4, KAT2A, ANAPC5, CACYBP, CHCHD10, H2AZ1, TMEM53, FLYWCH1, BLOC1S1, CDIP1, RPS15, GNAI2, SNURF, WBP2, CCDC71, UFC1, KLC1, PPP1CA,
OTUB1, ATP5F1C, MFF, KARS1, RFK, CCDC92, ELP5, VEGFB, DIRAS1, GAP43, POLR2M, UBXN6, AHSA1, ECH1, YWHAB, HSBP1, COQ5, TRNP1, PPP2CB, MAP2K2, YWHAH, BAG1, MLF2, YAF2, HIGD2A,
PAICS, TONSL, STXBP1, LSM1, SPRYD3, SUDS3, FIBP, AKR1A1, RTL8A, SHARPIN, NSMF, SH3GLB2, OST4, ABHD11, POP5, ZWINT, FBXW5, SLC25A3, NDUFS7, ABHD8, UBE2Q1, MRPL52, THAP4, ATP5F1D, IDH3B,
CCM2, CCL27, GDI1, WDR83OS, C1QBP, NDRG4, GABARAP, NDUFV2, PCBP2, CLNS1A, COXFA4, ATP6V1G2, HARS1, TSPYL2, STOML2, LYNX1, GTF3C6, DYNLL2, CPLX1, NAPA, ARPC5, FKBP1A, CDK5, BCL2L2, ACOT13,
TPT1P8, TPGS2, THOP1, MEA1, GALT, SSU72, KLC2, RCAN1, TXN, MED30, NDUFS4, EEF1G
